Organism: Homo sapiens
Source: Harmonizome dataset Tahoe Therapeutics Tahoe 100M Perturbation Atlas
Set type: drug perturbation
Association: gene-drug perturbation associations by differential expression of gene following drug perturbation
Measurement: gene expression by RNA-seq

Increased expression (100):
LSAMP, FMN1, VCL, NALF1, GBE1, DPH6, TRIO, SMYD3, TLE4, ZSWIM6, UBR5, MEIS2, ASPH, HELZ, NFAT5, INTS6, TENM4, CDH10, NREP, PPFIBP1, MYH9, MSI2, DST, PRKCA, SEPTIN9,
LIMCH1, ATXN1, SLC6A6, EXT1, ST6GALNAC3, SPTBN1, PTPRD, UNC5C, ZNF638, AUTS2, LUC7L3, LPP, HIVEP2, MBNL2, HSP90AA1, BICD1, THBS1, TMTC2, NRIP1, P4HA1, LPIN1, SMURF2, IMMP2L, DNMBP, AGAP1,
SMAD3, FERMT2, TAS2R14, PEAK1, EXOC4, MAP3K1, CTNNB1, DYNC1H1, ADGRB3, BCAS3, VMP1, NCOR2, EFNA5, CADM2, CEMIP2, HDAC8, RERE, CPED1, AEBP2, TIMP3, XRN1, HOMER1, SOS1, SLC2A3, DACH2,
BMPR2, ZNF609, CENPF, MCL1, PCNX2, HSP90B1, EGLN1, ANO6, NR4A3, CFDP1, LARGE1, ENAH, CTNNA1, UBXN7, IGF2BP2, AHR, RAD51B, RAB3GAP2, FHIT, BPTF, ITGA1, MED13L, HSPA8, IPO9, TEAD1

Decreased expression (100):
- IGF2 (insulin like growth factor 2)
- DDX1 (DEAD-box helicase 1)
- GAPDH (glyceraldehyde-3-phosphate dehydrogenase)
- CEMIP (cell migration inducing hyaluronidase 1)
- VIM (vimentin)
- RPS6 (ribosomal protein S6)
- FRMD4A (FERM domain containing 4A)
- AKT3 (AKT serine/threonine kinase 3)
- RPL19 (ribosomal protein L19)
- COL1A1 (collagen type I alpha 1 chain)
- COL3A1 (collagen type III alpha 1 chain)
- B2M (beta-2-microglobulin)
- NCOA7 (nuclear receptor coactivator 7)
- PTMA (prothymosin alpha)
- NEK7 (NIMA related kinase 7)
- HIF1A (hypoxia inducible factor 1 subunit alpha)
- LGR5 (leucine rich repeat containing G protein-coupled receptor 5)
- KPNB1 (karyopherin subunit beta 1)
- SOD2 (superoxide dismutase 2)
- PABPC1 (poly(A) binding protein cytoplasmic 1)
- PDE10A (phosphodiesterase 10A)
- RPS24 (ribosomal protein S24)
- SETD5 (SET domain containing 5)
- NRG1 (neuregulin 1)
- MDM2 (MDM2 proto-oncogene)
- RPLP0 (ribosomal protein lateral stalk subunit P0)
- WDR43 (WD repeat domain 43)
- TPT1 (tumor protein, translationally-controlled 1)
- ACBD3 (acyl-CoA binding domain containing 3)
- WDR45B (WD repeat domain 45B)
- STXBP5 (syntaxin binding protein 5)
- FAM107B (family with sequence similarity 107 member B)
- TCF7L2 (transcription factor 7 like 2)
- NME2 (NME/NM23 nucleoside diphosphate kinase 2)
- TENT5A (terminal nucleotidyltransferase 5A)
- NCAM2 (neural cell adhesion molecule 2)
- FTH1 (ferritin heavy chain 1)
- RPL11 (ribosomal protein L11)
- SEC31A (SEC31 homolog A, COPII component)
- RPS8 (ribosomal protein S8)
- HAND2 (heart and neural crest derivatives expressed 2)
- PRPF40A (pre-mRNA processing factor 40A)
- ZNF33A (zinc finger protein 33A)
- YTHDC1 (YTH N6-methyladenosine RNA binding protein C1)
- RPL35A (ribosomal protein L35a)
- ADAMTS9 (ADAM metallopeptidase with thrombospondin type 1 motif 9)
- IGFBP4 (insulin like growth factor binding protein 4)
- EDNRA (endothelin receptor type A)
- KLHL13 (kelch like family member 13)
- EIF1 (eukaryotic translation initiation factor 1)
- EIF5B (eukaryotic translation initiation factor 5B)
- ACSL3 (acyl-CoA synthetase long chain family member 3)
- RACK1 (receptor for activated C kinase 1)
- SREBF2 (sterol regulatory element binding transcription factor 2)
- RPL26 (ribosomal protein L26)
- MTPN (myotrophin)
- NFX1 (nuclear transcription factor, X-box binding 1)
- ANK3 (ankyrin 3)
- SP100 (SP100 nuclear body protein)
- CACNA2D1 (calcium voltage-gated channel auxiliary subunit alpha2delta 1)
- H1-0 (H1.0 linker histone)
- STOX2 (storkhead box 2)
- TMEM123 (transmembrane protein 123)
- RPL34 (ribosomal protein L34)
- EPRS1 (glutamyl-prolyl-tRNA synthetase 1)
- B3GALT1 (beta-1,3-galactosyltransferase 1)
- RASSF8 (Ras association domain family member 8)
- ASTN2 (astrotactin 2)
- TRIM37 (tripartite motif containing 37)
- LGALS3BP (galectin 3 binding protein)
- RAB2A (RAB2A, member RAS oncogene family)
- GRK5 (G protein-coupled receptor kinase 5)
- ZFR (zinc finger RNA binding protein)
- MTHFD1L (methylenetetrahydrofolate dehydrogenase (NADP+ dependent) 1 like)
- RPS6KC1 (ribosomal protein S6 kinase C1)
- DYNC1LI2 (dynein cytoplasmic 1 light intermediate chain 2)
- PPM1D (protein phosphatase, Mg2+/Mn2+ dependent 1D)
- CD46 (CD46 molecule)
- PDCD10 (programmed cell death 10)
- PRPF8 (pre-mRNA processing factor 8)
- GNL3 (G protein nucleolar 3)
- MAP4K4 (mitogen-activated protein kinase kinase kinase kinase 4)
- IER3 (immediate early response 3)
- TPST1 (tyrosylprotein sulfotransferase 1)
- MAP1B (microtubule associated protein 1B)
- RPS5 (ribosomal protein S5)
- APPBP2 (amyloid beta precursor protein binding protein 2)
- YWHAE (tyrosine 3-monooxygenase/tryptophan 5-monooxygenase activation protein epsilon)
- HNRNPK (heterogeneous nuclear ribonucleoprotein K)
- RPS27 (ribosomal protein S27)
- CCNL1 (cyclin L1)
- S100A6 (S100 calcium binding protein A6)
- TRAPPC8 (trafficking protein particle complex subunit 8)
- RPL37 (ribosomal protein L37)
- GATAD2B (GATA zinc finger domain containing 2B)
- ENO1 (enolase 1)
- SRRM2 (serine/arginine repetitive matrix 2)
- ARHGEF12 (Rho guanine nucleotide exchange factor 12)
- COL4A5 (collagen type IV alpha 5 chain)
- CLINT1 (clathrin interactor 1)

Gene list: Aliskiren_CHP-212
Aliskiren perturbation in CHP-212 cell line (Tahoe Therapeutics)
